Set: CPC014 HA1E 6H-BRD-U51951544-10.0
Species: Homo sapiens
Database: Enrichr library LINCS L1000 Chem Pert
Set type: genes differentially expressed after treatment with a drug or compound
Resource: https://clue.io/

Up-regulated or higher (89):
- TNFAIP8 (TNF alpha induced protein 8)
- HTR2C (5-hydroxytryptamine receptor 2C)
- TNFRSF25 (TNF receptor superfamily member 25)
- AHCYL2 (adenosylhomocysteinase like 2)
- IER3IP1 (immediate early response 3 interacting protein 1)
- RPA1 (replication protein A1)
- NRXN2 (neurexin 2)
- CDK10 (cyclin dependent kinase 10)
- APOE (apolipoprotein E)
- REEP4 (receptor accessory protein 4)
- SEC63 (SEC63 protein translocation regulator)
- PRKCI (protein kinase C iota)
- PHC1 (polyhomeotic homolog 1)
- ASCL1 (achaete-scute family bHLH transcription factor 1)
- HUS1 (HUS1 checkpoint clamp component)
- PTMA (prothymosin alpha)
- IGHM (immunoglobulin heavy constant mu)
- PRDM5 (PR/SET domain 5)
- HSP90AA1 (heat shock protein 90 alpha family class A member 1)
- PMEPA1 (prostate transmembrane protein, androgen induced 1)
- DIMT1 (DIM1 rRNA methyltransferase and ribosome maturation factor)
- NOS2 (nitric oxide synthase 2)
- APMAP (adipocyte plasma membrane associated protein)
- KIF22 (kinesin family member 22)
- MSX1 (msh homeobox 1)
- IGFALS (insulin like growth factor binding protein acid labile subunit)
- MRM1 (mitochondrial rRNA methyltransferase 1)
- XK (X-linked Kx blood group antigen, Kell and VPS13A binding protein)
- WSB2 (WD repeat and SOCS box containing 2)
- HUNK (hormonally up-regulated Neu-associated kinase)
- PRPF18 (pre-mRNA processing factor 18)
- RREB1 (ras responsive element binding protein 1)
- CDH22 (cadherin 22)
- EID1 (EP300 interacting inhibitor of differentiation 1)
- CRTC1 (CREB regulated transcription coactivator 1)
- OLFML2B (olfactomedin like 2B)
- IFT81 (intraflagellar transport 81)
- TAF1D (TATA-box binding protein associated factor, RNA polymerase I subunit D)
- RRP12 (ribosomal RNA processing 12 homolog)
- ASMTL (acetylserotonin O-methyltransferase like)
- CDKL3 (cyclin dependent kinase like 3)
- AFF1 (ALF transcription elongation factor 1)
- DPT (dermatopontin)
- SYNE2 (spectrin repeat containing nuclear envelope protein 2)
- ECEL1 (endothelin converting enzyme like 1)
- HSPA1L (heat shock protein family A (Hsp70) member 1 like)
- AAMDC (adipogenesis associated Mth938 domain containing)
- TCF12 (transcription factor 12)
- PKLR (pyruvate kinase L/R)
- COL9A3 (collagen type IX alpha 3 chain)
- NPEPL1 (aminopeptidase like 1)
- NR4A3 (nuclear receptor subfamily 4 group A member 3)
- WFDC8 (WAP four-disulfide core domain 8)
- PRDX3 (peroxiredoxin 3)
- LIMCH1 (LIM and calponin homology domains 1)
- BCL6 (BCL6 transcription repressor)
- EDA (ectodysplasin A)
- DPY19L4 (dpy-19 like 4)
- AMOT (angiomotin)
- ATXN2L (ataxin 2 like)
- DYNC1LI2 (dynein cytoplasmic 1 light intermediate chain 2)
- DENND2A (DENN domain containing 2A)
- TGFB2 (transforming growth factor beta 2)
- CBLL1 (Cbl proto-oncogene like 1)
- NUBP2 (NUBP iron-sulfur cluster assembly factor 2, cytosolic)
- HNMT (histamine N-methyltransferase)
- TIMM44 (translocase of inner mitochondrial membrane 44)
- NOP14-AS1 (NOP14 antisense RNA 1)
- WSB1 (WD repeat and SOCS box containing 1)
- IDH3A (isocitrate dehydrogenase (NAD(+)) 3 catalytic subunit alpha)
- PTPRC (protein tyrosine phosphatase receptor type C)
- DOCK6 (dedicator of cytokinesis 6)
- FRMPD1 (FERM and PDZ domain containing 1)
- TBC1D1 (TBC1 domain family member 1)
- COX7C (cytochrome c oxidase subunit 7C)
- TANK (TRAF family member associated NFKB activator)
- CRY2 (cryptochrome circadian regulator 2)
- WASHC3 (WASH complex subunit 3)
- MRFAP1L1 (Morf4 family associated protein 1 like 1)
- WNT7A (Wnt family member 7A)
- CLOCK (clock circadian regulator)
- SYNRG (synergin gamma)
- ATP8A2 (ATPase phospholipid transporting 8A2)
- ITCH (itchy E3 ubiquitin protein ligase)
- IGF2R (insulin like growth factor 2 receptor)
- AAK1 (AP2 associated kinase 1)
- P2RY2 (purinergic receptor P2Y2)
- ARHGAP19 (Rho GTPase activating protein 19)
- KIF15 (kinesin family member 15)

Down-regulated or lower (187):
FOXG1, CCDC30, AKAP10, BABAM2, FOXC2, ATP5MJ, CHI3L1, ZNF79, HAND2, ABCF1, ADCY10, IGSF9B, EED, AKT3, ZYX, ZNF586, GRM5, CLINT1, SMNDC1, AKAP13, SORBS3, C1orf35, PHGDH, CIC, ELAVL1,
ITGB3BP, FUT7, ANXA5, PRCP, DAXX, DYRK1B, GALNS, ABHD2, NUS1P3, ADAM11, RPN1, METRN, CD63, FLAD1, AKR1C1, CSF3, LYRM1, CARMIL1, ACO2, CCR2, CLCN3, CAPNS1, ADCY1, PRSS23, FTCD,
ELAC1, CEP135, BCR, HLA-C, RECK, TWF2, CCDC59, HROB, JPT2, CCND3, CASP3, KHDC4, CDC42BPA, ADAM22, EIF2B1, TFDP1, BLMH, ANKRD36BP2, ARG2, MNAT1, FBXL12, FCHSD2, GNPDA1, ZNHIT3, AUP1,
ASB1, DMTF1, EXOC3, AMDHD2, AQP1, CALU, AGRP, LIPA, XPO7, AKR1A1, DEPDC5, CBR3, RAB3GAP1, AASS, FFAR2, ARHGAP25, CTF1, BNIP3L, STAT3, ICAM1, ZNF783, CTRL, CASP6, CTTN, CSGALNACT2,
ANXA11, ADCK2, MAP2K5, CD6, SH3BP5, CEP85, SPAG7, GNAS, KLHL21, CCT6B, ZSCAN12, TP53BP1, DMAC2L, ADGRB3, CRB1, BID, CACNA1I, MAPKAPK2, CYLD, ARHGAP26, GAS2L1, DNAJA3, DDIT4, ALX3, DCTD,
CD2BP2, RALA, GJB1, TMCO1, ABCA1, PPIL2, JMJD6, AMACR, HOMER2, CCDC93, ARIH2, DNALI1, CPN2, CCN2, CUL4B, GIMAP5, CD8B, C11orf71, ATP2B3, FGFR1, ZNHIT6, COPS7A, ASIC2, IGF2R, GNAL,
ARID5B, BHLHE40, TMEM97, DEGS1, ABCD2, DNAL4, ARPC2, ANGPTL2, CCT8, FLNB, EDNRB, COL6A1, JADE2, CYP2A7, RAC2, CABIN1, PRLH, FUBP1, CALM3, LPGAT1, CYP27B1, AUH, CALM1, EVA1B, ZNHIT2,
DKK3, GRIK1, PTPRK, CCR9, STAT5B, FAM13A, AICDA, OXA1L, KIF14, BCAT2, GRIN2C, CD180
